# LJP008 MCF7 24H-(+)-JQ1-0.37

Organism: Homo sapiens
Source: Enrichr library LINCS L1000 Chem Pert
Set type: genes differentially expressed after treatment with a drug or compound
Resource: https://clue.io/

Up-regulated or higher (54):
IFITM1 ABCC5 AGR2 TBX3 CCL5 HBD CXCL2 CCDC86 TAX1BP1 RHOBTB3 ALDOC PIP5K1B PLIN2 IL13RA2 PHACTR2 EPHB2 CYP1B1 SQSTM1 MYH11 LRP4 STAT1 INSR LYZ SELENOP STAR
GBE1 IFI27 CXCL3 MMP10 NKG7 STC1 SAT1 SERPINI1 UCHL1 STOM KCNK3 CD46 RGS5 DDIT4 S100P GLRX ZDHHC11 STXBP1 HOPX ACKR3 HLA-DQA1 ME1 AKR1C1 CCND2 MMP7
CADM1 HLA-E MEF2C NEBL

Down-regulated or lower (50):
ADH1C, CALR, CCL19, CCNB2, CDKN2C, CHIC2, CHL1, CHN1, CSRP2, CTSD, DCK, DEFB1, EREG, F12, FABP5, FBLN1, GPM6B, GTF3A, ICAM3, IER3, JPT1, KIF14, KRT14, LDLR, LGALS3BP,
LPAR1, MAFF, MARCKS, MREG, MUC16, NES, NFIB, NNMT, NUP85, PCOLCE, PIGB, POLE2, PRSS23, PXMP2, PYCR1, S100A6, S100A7, SORBS3, SPDEF, SPINK1, SPON1, ST14, TM4SF1, UBE2C, VCAN
